# LJP008 PC3 24H-I-BET151-0.12

Organism: Homo sapiens
Source: Enrichr library LINCS L1000 Chem Pert
Set type: genes differentially expressed after treatment with a drug or compound
Resource: https://clue.io/

Up-regulated or higher (78):
ADD3, ANXA3, ASMTL, ATF3, CA2, CCDC85B, CCL2, CCN1, CCN2, CD24, CDKN1A, CKB, COL11A1, DDX42, DLC1, DNAJC6, DUSP10, EFNB2, FAM171A1, FERMT2, FGFR2, FOLR1, FTH1, GJA1, GLO1,
GREM1, GRN, H1-2, H2AC6, H2BC12, H2BC12L, H2BC21, H2BC4, H2BC5, H2BC6, H2BC7, H2BC9, H3C10, HEPH, HIP1R, IFI6, JUND, LAPTM4B, LSS, METRN, MMP1, MXRA7, NEBL, NMT2, NPY,
NR4A3, PAPSS2, PBX3, PCDH9, PEG10, PEG3, PENK, PLCB3, PNKP, PRKAR2B, RGS2, RHOB, SEPTIN10, SF1, SIRT3, SLC25A14, SOX9, STXBP1, TFAP2B, TFRC, TMSB15A, TNNT1, TOB2, TPD52L1, UNC13B,
VCAM1, VCL, ZBTB18

Down-regulated or lower (113):
MDK, RASGRP1, RAD23B, C3, PLN, CCDC86, CPVL, ZHX2, IGF1, ALDH1A3, KRT23, KRT15, TRBC1, TF, HS3ST1, GATM, GABBR2, PDGFRL, KANK1, IL1RN, PDGFD, FABP6, STAP2, BCL6, PLPP2,
LMO2, IGFBP6, SORL1, CRYAB, CX3CR1, MAPK13, SERPINF1, NGRN, MPZL2, GALNT12, PYROXD1, FABP7, VCAN, SMCO4, RHOH, CFI, IGL, JCHAIN, ITGB2, LAMA3, CXCL5, SPINK1, IL1B, IL1R1, NID1,
PRSS2, JADE2, IGFBP3, CILP, IL1R2, SPON2, SMARCC1, SPARC, THBS2, ST14, BMP7, SCNN1A, GOLT1B, RAB25, S100A4, FGFBP1, CXCL14, EXOSC4, ACTG2, MAL, ALDH3A1, HOPX, CLU, ARHGDIB, PLAC8,
WFDC2, S100A6, FAIM, PRKCD, IFI16, COL15A1, EMG1, CANT1, FRY, CRYBG1, PRNP, ADGRG1, DHRS9, TNS1, RFTN1, MYH11, POSTN, CLEC2B, BPIFA1, SORBS3, NIBAN1, MGST2, LIPA, SPARCL1, PSMB8,
NPEPL1, C1orf116, LYZ, CEACAM5, LEF1, SEL1L3, SFRP1, GALNT14, TFPI, CFH, BHLHE41, CLCA4, POLE2
